# LJP006 HS578T 3H-AT-7519-0.12

Organism: Homo sapiens
Source: Enrichr library LINCS L1000 Chem Pert
Set type: genes differentially expressed after treatment with a drug or compound
Resource: https://clue.io/

Up-regulated or higher (47):
- BLNK (B cell linker)
- C6orf62 (chromosome 6 open reading frame 62)
- CD47 (CD47 molecule)
- CDK5R1 (cyclin dependent kinase 5 regulatory subunit 1)
- CHI3L1 (chitinase 3 like 1)
- CLC (Charcot-Leyden crystal galectin)
- CLIC5 (CLIC family member 5)
- COL6A3 (collagen type VI alpha 3 chain)
- COLEC12 (collectin subfamily member 12)
- CPD (carboxypeptidase D)
- CTSB (cathepsin B)
- DSTN (destrin, actin depolymerizing factor)
- F13A1 (coagulation factor XIII A chain)
- FBP1 (fructose-bisphosphatase 1)
- FCGR2B (Fc gamma receptor IIb)
- FEZ1 (fasciculation and elongation protein zeta 1)
- GATM (glycine amidinotransferase)
- GGH (gamma-glutamyl hydrolase)
- GPM6A (glycoprotein M6A)
- GPM6B (glycoprotein M6B)
- GUK1 (guanylate kinase 1)
- HAPLN1 (hyaluronan and proteoglycan link protein 1)
- ID1 (inhibitor of DNA binding 1)
- IDH2 (isocitrate dehydrogenase (NADP(+)) 2)
- KRT20 (keratin 20)
- LAPTM4B (lysosomal protein transmembrane 4 beta)
- LTB (lymphotoxin beta)
- MMP9 (matrix metallopeptidase 9)
- NCF4 (neutrophil cytosolic factor 4)
- NGRN (neugrin, neurite outgrowth associated)
- NPIPB3 (nuclear pore complex interacting protein family member B3)
- PAPSS1 (3'-phosphoadenosine 5'-phosphosulfate synthase 1)
- PBX3 (PBX homeobox 3)
- PGK1 (phosphoglycerate kinase 1)
- PID1 (phosphotyrosine interaction domain containing 1)
- PRKCB (protein kinase C beta)
- PRKCI (protein kinase C iota)
- QPRT (quinolinate phosphoribosyltransferase)
- SELENOP (selenoprotein P)
- SLC26A2 (solute carrier family 26 member 2)
- SSBP2 (single stranded DNA binding protein 2)
- SST (somatostatin)
- TNNT1 (troponin T1, slow skeletal type)
- TPSB2 (tryptase beta 2)
- TREM1 (triggering receptor expressed on myeloid cells 1)
- VWA5A (von Willebrand factor A domain containing 5A)
- XIST (X inactive specific transcript)

Down-regulated or lower (67):
ADM, AGT, ALDH1A1, CCNE2, CCNF, CD55, CDC25A, CEBPB, CHIC2, CHMP4A, CLU, CRIP1, CSNK1E, CXCL14, DDIT4, DDX3Y, DEPP1, DLK1, DNAJB1, FOXO1, GABRP, GADD45B, GATA2, GCLM, GDF15,
GEM, GSTA4, HERPUD1, HMOX1, HSPA1A, ID2, IER3, JUN, JUND, KANK1, KDM5D, KLF11, KLF4, KRT15, KRT7, LOC100505650, LRIF1, MAP7, MAT2A, MET, MSX1, MYB, NOTCH2NLA, PDGFA, PLAAT3,
PLK2, PMAIP1, RHOB, RPP38, RYBP, SPP1, TCN1, TGFBR3, TGIF1, TM4SF1, TRIM29, WEE1, XBP1, YBX3, ZBTB35, ZFAND5, ZFP36L2
